GATA4 OE A549 HUMAN GSE85001 RNASEQ UP
Homo sapiens, ChEA3 benchmark signatures

Content: genes that go up after a single transcription factor is knocked out, knocked down or overexpressed (GEO study)

Genes (91):
- FN1 (fibronectin 1)
- TMEM97 (transmembrane protein 97)
- CYP2S1 (cytochrome P450 family 2 subfamily S member 1)
- HSPA1B (heat shock protein family A (Hsp70) member 1B)
- MYH9 (myosin heavy chain 9)
- TRL-AAG2-1 (tRNA-Leu (anticodon AAG) 2-1)
- PABIR2 (PABIR family member 2)
- GPX2 (glutathione peroxidase 2)
- PRKCI (protein kinase C iota)
- FSTL3 (follistatin like 3)
- SLC25A21 (solute carrier family 25 member 21)
- SRXN1 (sulfiredoxin 1)
- IDH1 (isocitrate dehydrogenase (NADP(+)) 1)
- MGST3 (microsomal glutathione S-transferase 3)
- CBR1 (carbonyl reductase 1)
- MT-ATP8 (mitochondrially encoded ATP synthase 8)
- ADAM9 (ADAM metallopeptidase domain 9)
- DLG5 (discs large MAGUK scaffold protein 5)
- RAB10 (RAB10, member RAS oncogene family)
- GSR (glutathione-disulfide reductase)
- VTN (vitronectin)
- DUSP4 (dual specificity phosphatase 4)
- EEIG1 (estrogen-induced osteoclastogenesis regulator 1)
- KIF13B (kinesin family member 13B)
- TLN1 (talin 1)
- MYOF (myoferlin)
- CALM2 (calmodulin 2)
- HUWE1 (HECT, UBA and WWE domain containing E3 ubiquitin protein ligase 1)
- ARL4D (ARF like GTPase 4D)
- AKR1B15 (aldo-keto reductase family 1 member B15)
- AKR1B10 (aldo-keto reductase family 1 member B10)
- ABCB6 (ATP binding cassette subfamily B member 6 (LAN blood group))
- TNFRSF21 (TNF receptor superfamily member 21)
- ALDH1A1 (aldehyde dehydrogenase 1 family member A1)
- FLNB (filamin B)
- ADAM10 (ADAM metallopeptidase domain 10)
- COL5A2 (collagen type V alpha 2 chain)
- MICU1 (mitochondrial calcium uptake 1)
- CKAP5 (cytoskeleton associated protein 5)
- PICALM (phosphatidylinositol binding clathrin assembly protein)
- RBM47 (RNA binding motif protein 47)
- OSGIN1 (oxidative stress induced growth inhibitor 1)
- AHNAK (AHNAK nucleoprotein)
- EZR (ezrin)
- RRBP1 (ribosome binding protein 1)
- PLS1 (plastin 1)
- CYP4F11 (cytochrome P450 family 4 subfamily F member 11)
- HMGCS1 (3-hydroxy-3-methylglutaryl-CoA synthase 1)
- SLC4A11 (solute carrier family 4 member 11)
- LIFR (LIF receptor subunit alpha)
- ANXA13 (annexin A13)
- B4GALT5 (beta-1,4-galactosyltransferase 5)
- ALDH2 (aldehyde dehydrogenase 2 family member)
- VCP (valosin containing protein)
- SLC22A5 (solute carrier family 22 member 5)
- CYSTM1 (cysteine rich transmembrane module containing 1)
- TPM4 (tropomyosin 4)
- KRT8 (keratin 8)
- MT-ND6 (mitochondrially encoded NADH dehydrogenase 6)
- MYBL2 (MYB proto-oncogene like 2)
- MTATP6P1 (MT-ATP6 pseudogene 1)
- GATA4 (GATA binding protein 4)
- SRC (SRC proto-oncogene, non-receptor tyrosine kinase)
- GSN (gelsolin)
- IL6ST (interleukin 6 cytokine family signal transducer)
- IL17RC (interleukin 17 receptor C)
- MSN (moesin)
- SEPTIN7 (septin 7)
- MTRNR2L12 (MT-RNR2 like 12 (pseudogene))
- SIPA1L3 (signal induced proliferation associated 1 like 3)
- HACD2 (3-hydroxyacyl-CoA dehydratase 2)
- CDH17 (cadherin 17)
- AKR1C1 (aldo-keto reductase family 1 member C1)
- MT-CYB (mitochondrially encoded cytochrome b)
- RTN4 (reticulon 4)
- SLC43A2 (solute carrier family 43 member 2)
- SORD (sorbitol dehydrogenase)
- SPTBN1 (spectrin beta, non-erythrocytic 1)
- CALM1 (calmodulin 1)
- GCLC (glutamate-cysteine ligase catalytic subunit)
- MT-ATP6 (mitochondrially encoded ATP synthase 6)
- ANXA3 (annexin A3)
- MT-ND5 (mitochondrially encoded NADH dehydrogenase 5)
- TXNRD1 (thioredoxin reductase 1)
- VDAC1 (voltage dependent anion channel 1)
- BASP1 (brain abundant membrane attached signal protein 1)
- VSIG10 (V-set and immunoglobulin domain containing 10)
- TM4SF1 (transmembrane 4 L six family member 1)
- S100A10 (S100 calcium binding protein A10)
- GPRC5B (G protein-coupled receptor class C group 5 member B)
- ITGA6 (integrin subunit alpha 6)
